Organism: Homo sapiens
Source: Enrichr library LINCS L1000 Chem Pert
Set type: genes differentially expressed after treatment with a drug or compound
Resource: https://clue.io/

Up-regulated or higher (118):
AFAP1, FAM53C, CLN3, CCKBR, PAGR1, DERA, HIGD1B, MPIG6B, FOXC2, ATP6V0A2, ABRAXAS2, CILP, PHGDH, PKP3, MEIS3P1, ASIC2, CASP1, ITPR3, INVS, EPOR, ADH5, DDX4, CASQ1, KIF5C, EVL,
IGFBP1, GPR107, SPACA9, CRKL, NCR3, HERC6, PRC1, ANKRD17, GAPDH, VWA7, HIC2, ANKRA2, MTMR7, DLEU2, PUDP, MAP2K2, TAF1A, ASB4, APOE, CHAF1A, LOXL1, CDH15, DYNC1LI1, EGFR, NOX4,
UBQLN2, PSIP1, DPT, CA6, ACAP1, ASAP1, DDX28, DSN1, ARID1A, C11orf71, FOSL2, CACNA1B, EDEM3, DICER1, AK2, APOO, CCL25, SLC35A1, QTGAL, GPAA1, RABL6, TUBB6, ANGEL2, CDKN2A, SMC1A,
NBR1, DCTN5, PTK2B, HLTF, PPIL2, DBI, BTD, JPT2, LAP3, WASHC3, IGFBP2, MSX1, CFH, RNF34, BAP1, ETV2, MELK, CTBP1, P4HA2, HSP90B1, NEUROG3, IGHM, HNF4G, CCDC59, TMEM97,
CACNA1D, UBAP2L, ZNF586, ITGB1, ERG, AKAP8L, ANXA11, AKAP9, POLD4, TKFC, CPT1A, CA5BP1, BSPRY, NREP, A4GALT, AASS, ANXA4, PRCP

Down-regulated or lower (110):
- AASDHPPT (aminoadipate-semialdehyde dehydrogenase-phosphopantetheinyl transferase)
- ABHD6 (abhydrolase domain containing 6, acylglycerol lipase)
- ACTB (actin beta)
- ADAM5 (ADAM metallopeptidase domain 5 (pseudogene))
- ADCY9 (adenylate cyclase 9)
- AJAP1 (adherens junctions associated protein 1)
- AKT1 (AKT serine/threonine kinase 1)
- ALOX5AP (arachidonate 5-lipoxygenase activating protein)
- AMD1 (adenosylmethionine decarboxylase 1)
- AP2B1 (adaptor related protein complex 2 subunit beta 1)
- AQP1 (aquaporin 1 (Colton blood group))
- ARHGAP33 (Rho GTPase activating protein 33)
- ARHGAP35 (Rho GTPase activating protein 35)
- ARHGDIB (Rho GDP dissociation inhibitor beta)
- ASB1 (ankyrin repeat and SOCS box containing 1)
- ASMT (acetylserotonin O-methyltransferase)
- ASS1 (argininosuccinate synthase 1)
- ATF1 (activating transcription factor 1)
- ATP2A3 (ATPase sarcoplasmic/endoplasmic reticulum Ca2+ transporting 3)
- ATP5MG (ATP synthase membrane subunit g)
- ATP6V0A4 (ATPase H+ transporting V0 subunit a4)
- ATP6V1D (ATPase H+ transporting V1 subunit D)
- AURKA (aurora kinase A)
- BBS10 (Bardet-Biedl syndrome 10)
- BCLAF1 (BCL2 associated transcription factor 1)
- BLOC1S1 (biogenesis of lysosomal organelles complex 1 subunit 1)
- BTG2 (BTG anti-proliferation factor 2)
- BTN3A1 (butyrophilin subfamily 3 member A1)
- C2CD2 (C2 calcium dependent domain containing 2)
- CACNB1 (calcium voltage-gated channel auxiliary subunit beta 1)
- CADM4 (cell adhesion molecule 4)
- CASP2 (caspase 2)
- CCDC30 (coiled-coil domain containing 30)
- CCDC33 (coiled-coil domain containing 33)
- CCDC40 (coiled-coil domain 40 molecular ruler complex subunit)
- CCL5 (C-C motif chemokine ligand 5)
- CD209 (CD209 molecule)
- CD47 (CD47 molecule)
- CD55 (CD55 molecule (Cromer blood group))
- CDC14B (cell division cycle 14B)
- CDKL5 (cyclin dependent kinase like 5)
- CDKN2D (cyclin dependent kinase inhibitor 2D)
- CES3 (carboxylesterase 3)
- CHIC2 (cysteine rich hydrophobic domain 2)
- CLEC5A (C-type lectin domain containing 5A)
- CNOT4 (CCR4-NOT transcription complex subunit 4)
- CNOT7 (CCR4-NOT transcription complex subunit 7)
- COPB2 (coat protein complex I subunit beta 2)
- CROCCP3 (CROCC pseudogene 3)
- CRYBB1 (crystallin beta B1)
- CSTF1 (cleavage stimulation factor subunit 1)
- CTRB2 (chymotrypsinogen B2)
- DBF4 (DBF4-CDC7 kinase regulatory subunit)
- DCP1A (decapping mRNA 1A)
- DEGS1 (delta 4-desaturase, sphingolipid 1)
- DLEC1 (DLEC1 cilia and flagella associated protein)
- DSP (desmoplakin)
- DTX2 (deltex E3 ubiquitin ligase 2)
- DUSP3 (dual specificity phosphatase 3)
- EFNA4 (ephrin A4)
- ELK4 (ETS transcription factor ELK4)
- EPB41L2 (erythrocyte membrane protein band 4.1 like 2)
- FBXO11 (F-box protein 11)
- FXYD6 (FXYD domain containing ion transport regulator 6)
- FXYD7 (FXYD domain containing ion transport regulator 7)
- FZD1 (frizzled class receptor 1)
- GABRP (gamma-aminobutyric acid type A receptor subunit pi)
- GFI1B (growth factor independent 1B transcriptional repressor)
- GFPT1 (glutamine--fructose-6-phosphate transaminase 1)
- GPR161 (G protein-coupled receptor 161)
- GPRASP3 (G protein-coupled receptor associated sorting protein family member 3)
- GRK3 (G protein-coupled receptor kinase 3)
- H2AZ2 (H2A.Z variant histone 2)
- HBB (hemoglobin subunit beta)
- HESX1 (HESX homeobox 1)
- HLA-DMA (major histocompatibility complex, class II, DM alpha)
- HNRNPH3 (heterogeneous nuclear ribonucleoprotein H3)
- IFT122 (intraflagellar transport 122)
- IGFALS (insulin like growth factor binding protein acid labile subunit)
- IKBKB (inhibitor of nuclear factor kappa B kinase subunit beta)
- ITSN2 (intersectin 2)
- KAT2B (lysine acetyltransferase 2B)
- KAZN (kazrin, periplakin interacting protein)
- KYAT3 (kynurenine aminotransferase 3)
- LHCGR (luteinizing hormone/choriogonadotropin receptor)
- LINC01565 (long independently transcribed non-coding RNA 1565)
- LRRC41 (leucine rich repeat containing 41)
- LSR (lipolysis stimulated lipoprotein receptor)
- MAGI1 (membrane associated guanylate kinase, WW and PDZ domain containing 1)
- MYL9 (myosin light chain 9)
- NAV2 (neuron navigator 2)
- NENF (neudesin neurotrophic factor)
- NR1H2 (nuclear receptor subfamily 1 group H member 2)
- NRAS (NRAS proto-oncogene, GTPase)
- NRF1 (nuclear respiratory factor 1)
- NUP133 (nucleoporin 133)
- PPIA (peptidylprolyl isomerase A)
- PPP2R5D (protein phosphatase 2 regulatory subunit B'delta)
- PRPF40A (pre-mRNA processing factor 40A)
- PSMG1 (proteasome assembly chaperone 1)
- RPS6KA1 (ribosomal protein S6 kinase A1)
- SCRN1 (secernin 1)
- SLF2 (SMC5/6 complex localization factor 2)
- STAT5B (signal transducer and activator of transcription 5B)
- TACC2 (transforming acidic coiled-coil containing protein 2)
- TFEB (transcription factor EB)
- TMCO1 (transmembrane and coiled-coil domains 1)
- TRAPPC6A (trafficking protein particle complex subunit 6A)
- TRIM2 (tripartite motif containing 2)
- USP22 (ubiquitin specific peptidase 22)

Gene set: CPC012 PC3 24H-BRD-A63583287-10.0
